Silenced gene: NACA
Species: Homo sapiens
Database: CM4AI KOLF21J CRISPRi Gene Perturbation Atlas, Harmonizome

Up-regulated genes (389):
AARD, ABCB10, ABHD14B, ABHD17B, ACSBG1, ACSS1, ADAMTS4, ADCY4, ADGRE3, ADH1C, ADNP, AIFM3, ALDH1A1, ALDH1L1, ALDOA, ALOX5, ANGPTL7, ANKMY1, ANKRD17, ANKRD45, AP1G2, AP5S1, APOBEC3D, APOC1, AQP4,
AQP5, AQP7, ARHGEF18, ARHGEF35, ARHGEF37, ASB6, ASIP, ATG9A, ATP6V1C2, BBS1, BEX3, BHLHA15, BIN2, BMP8A, BUB1B-PAK6, C10orf95, C2CD2L, C2orf15, C2orf72, C3orf70, CACNG4, CACNG6, CAMSAP3, CCDC102B, CCDC110,
CCDC194, CCDC196, CCDC42, CCDC74B, CCDC9B, CDC42EP4, CDH24, CDKL2, CEP95, CFAP251, CFAP52, CFAP54, CFAP58, CFAP70, CHPF, CHRNA3, CHRNA7, CHRNB4, CIMIP5, CITED1, CLCN2, CNBD2, CNTROB, COL12A1, COLEC10,
CORO1A, CR2, CREG2, CTNNAL1, CYP3A5, DBH, DCDC1, DEAF1, DLGAP3, DNAH9, DNAJA1, DNAJC4, DNAJC5G, DNHD1, DOK3, DPEP1, DPH2, DSCAM, DUSP7, DXO, EDDM13, EIF3D, EIF4EBP3, ENO4, EOGT,
EPAS1, EPX, ERAP1, ERRFI1, EXOSC10, FA2H, FAAP20, FABP3, FADD, FAM114A1, FAM229A, FAM53A, FAM86B1, FAM89A, FER1L5, FILIP1L, FITM2, FMNL1, FNDC4, FOS, FOXL2, FOXL2NB, GABRR1, GBA1, GFRA2,
GGT5, GJB3, GLA, GLRA1, GLTP, GOLGA6B, GOLGA8A, GPA33, GPLD1, GPSM2, GUCA1A, GUCA1B, H2AC13, H2AC7, HELZ, HGF, HGSNAT, HIPK4, HLA-G, HRH2, HRH4, HSPB2, HTR1D, ICAM4, ID4,
IFT54, IL12RB2, IL15RA, IPO13, IQCC, IZUMO3, JAG2, KIF6, KLHL31, KLK8, L3MBTL1, LAMA3, LARP1, LCT, LEMD1, LGALS8, LGI2, LHFPL1, LIMCH1, LONP1, LRRC37B, LRRC75A, LRRC75B, LRRTM2, LY6G6C,
LYSMD1, MAD2L2, MAPK11, MARK1, MCM7, MCUR1, MDH1B, MED18, MEOX1, MEOX2, MITF, MLIP, MMP24, MPZL2, MRE11, MROH6, MRPS23, MT1G, MTUS2, MUSTN1, MYCT1, MYH3, NAGA, NALCN, NAP1L5,
NBEAL2, NCCRP1, NEIL1, NEK3, NEURL2, NHLH2, NMBR, NME8, NOL6, NOTCH4, NPDC1, NPIPA2, NPIPB7, NPNT, NPSR1, NRBP2, NRG4, NTMT1, OGN, OR52E8, P2RX7, PANO1, PARP15, PCBP4, PCDHA6,
PCDHGA1, PCDHGB6, PCSK4, PDE6B, PDE6G, PENK, PEX12, PEX5L, PGAP4, PGF, PHLDB1, PIERCE1, PITPNA, PLA2G12A, PLAAT1, PLEKHA2, PLK5, PLPPR1, PNMA8C, PPARGC1A, PPEF1, PPFIA4, PPP1CA, PPP1R16A, PPP1R35,
PPP2R1B, PPP2R3B, PPP2R5D, PROCR, PRRG2, PRSS48, PRSS51, PXYLP1, PYGM, PZP, RAG1, RANBP2, RAP1GAP, RBPMS2, RDH16, RERG, RGPD5, RGS22, RIN3, RIPOR3, RNF103, RPA3, RPGRIP1L, RPP14, RPS15,
SAP18, SAP25, SBK2, SCN3B, SCN4A, SELENOI, SEMA3C, SEMA3F, SERHL2, SETD7, SFRP5, SGMS2, SGO1, SGSH, SHBG, SIRT2, SLC16A8, SLC19A1, SLC25A20, SLC25A21, SLC25A35, SLC26A5, SLC26A6, SLC26A8, SLC44A3,
SLC4A4, SLC4A5, SLCO1C1, SLFN5, SMTNL2, SNCB, SNX25, SOX10, SPCS2, SPINK13, SPTB, STK10, STRIT1, STX19, SULT6B1, SUPT4H1, SUV39H1, SWAP70, SYT12, TAGLN3, TAPBPL, TCAP, TCF24, TCL1A, TDRD5,
TECTA, TEX261, TGFBR3, TGFBR3L, THAP8, TIGD7, TMEM147, TMEM154, TMEM255B, TMEM61, TMEM82, TMPRSS9, TNPO3, TOE1, TOX, TPGS1, TRIM3, TRIM35, TRIM39, TRIM69, TRPC6, TRPV1, TSLIG3C, TSR3, TSSC4,
TSSK3, TTI1, TUFT1, TUT4, TXNDC15, UBE3B, UCMA, ULK3, UPK3BL2, USH1C, USP50, USPL1, VPS11, WDR59, WNT5B, WSCD2, XKR9, YY1, ZBBX, ZBTB22, ZC3H11A, ZDHHC20, ZFAND4, ZMYND15, ZNF223,
ZNF296, ZNF333, ZNF446, ZNF45, ZNF468, ZNF470, ZNF497, ZNF517, ZNF567, ZNF763, ZNF774, ZNF800, ZNRD2, ZSCAN5A
